# ETV5

Organism: Homo sapiens
Source: Harmonizome dataset LINCS L1000 CMAP CRISPR Knockout Consensus Signatures
Set type: gene perturbation
Association: gene-gene associations by differential expression of gene A following perturbation of gene B
Measurement: gene expression by L1000 assay

ets variant 5.  (NCBI Entrez Gene Database, 2119)

Increased expression (250):
RNF167, DEGS1, NVL, COL4A5, JCHAIN, PLAAT3, GNA11, APOD, TGM2, MLPH, PAEP, SHTN1, RBPJ, MICAL1, LGALS3BP, MAF, SKIC2, REC8, CNPY3, AKAP8L, AGR2, ABCC10, STK26, HLA-DQA1, SMAD7,
CXCL13, ITGAV, TAX1BP3, CFB, BCHE, FIS1, CCL20, UBR4, AKR1C2, SMTN, SPON2, LUM, ERBB3, TSPAN15, MAN1C1, RIN2, IGFBP1, COL9A2, RAMP1, NKG7, NXN, DST, TGFBI, PLEC, RRBP1,
AMIGO2, PLAAT4, RPS4Y1, GRINA, LCN2, IGF2R, SVIL, COL4A6, PMP22, C3, TGFB1I1, VEGFA, KLC1, CP, LIMCH1, AKR1C1, LITAF, ZZEF1, IFI6, CXCL11, MICALL2, DCLK1, PYCARD, FKBP11, GNAS,
GPRC5B, MPDZ, MYO1D, C2, PKD1P1, FAM50A, CPS1, ABCA2, RRAGA, PTP4A3, BPHL, HSPA6, DKFZP586I1420, MAOA, DYSF, HSPA1A, PLPP2, COL6A2, RCAN2, ZCCHC24, SNAI2, IGHMBP2, DIPK1A, PLCB3, EHMT2,
GSDME, GPX3, SLC22A1, ABCG1, IGF2BP3, PDLIM3, IFI44L, SNRNP70, KANK2, FGB, SDC3, C1QA, HIP1R, TLN1, LGR4, KLRK1, RBPMS, MS4A6A, FAM110B, MEIS1, FBLN1, PRKCZ, TPD52, AKR1B1, EML3,
MVB12B, PEG10, CLEC3B, TAPBP, P4HTM, NCOA2, TOX3, SLC29A1, CTSH, CXCL9, LTBP2, GRSF1, PMEPA1, ENAH, TJP2, STAB1, CDA, LPCAT1, PHLDA2, KCNS3, GZMA, SETBP1, CD8A, IFITM1, TRIO,
MAGEB2, SLC2A6, MINK1, IRS2, PGGHG, AKAP9, ST6GAL1, SUN1, LAPTM4B, SIGLEC1, KLK3, OPN3, SFTPB, LAMC2, TBL1X, DACH1, CAPN2, CRISPLD2, AOC3, LTBP4, NPIPA1, C1QB, DES, PIEZO2, INAVA,
IPO13, REEP1, GNMT, JAG1, ITGB1, CAPN3, SCUBE2, REG1A, MAD1L1, SH3GLB2, LGR5, ASS1, AKR1B10, PRUNE2, CLGN, TNFRSF10B, CTSK, PBLD, CX3CR1, NACC2, ARAP1, EPB41L3, ARSL, MBL2, ACACA,
PDZRN3, ARHGAP17, GAS6, GRWD1, TXLNA, HOMER3, PICALM, PLA2G2A, DMPK, CHKB, NAV2, ANKRD10, ELOVL5, POLR1D, S100A11, RPRD2, DMBT1, SLIT2, DAAM2, CCL13, GBA1LP, MICU2, SEMA4D, COL7A1, CALD1,
SEPTIN10, FTH1, INPP4B, COCH, TBCD, RBCK1, C9, NAPA, NACAD, SERPING1, SRRT, CCN3, ADCY1, SH3BP4, ABCA1, CROCCP2, NBL1, ZSWIM8, PLAT, HNRNPH2, GCNT3, CAMK2N1, TRRAP, TUBA4A, ARHGEF12

Decreased expression (250):
SSBP2, S100A8, CA2, FABP7, S100A9, SLC5A6, ANXA1, FGFR3, S100A7, KRT15, CHI3L1, NTRK2, FABP5, SPRR3, CSTA, PDE4B, LYZ, SDC2, ALCAM, DSG3, CXCL12, ID4, FAIM, CSRP3, PRKD3,
DNAJA3, KRT5, TNFAIP6, KRT13, LTF, DOK5, GOLT1B, AK4, SPRR1B, PLPBP, LMNB1, RCAN1, RGCC, TSPYL5, HS2ST1, DKK1, FABP4, CRABP2, MYBPC1, ADD3, TSPAN5, PI3, BEX1, GABRP, NEBL,
MT1M, PITX3, FZD6, DAXX, SLC15A2, BTF3P11, FKBP10, ARID4A, TFDP1, SLC4A4, CDC42, CD59, IFRD2, LCP1, LMO2, MT1HL1, NDC1, NUDT21, TPBG, BBOX1, ALDH5A1, GLTP, B3GNT2, LOX, FOLR1,
SPINK5, MT1H, SERPINB4, BMP7, ASCL1, COQ8A, MT1E, CHIT1, RAB14, S100A12, CRK, RGS13, MAL, NPR3, DLK1, SELL, BCL2A1, MME, MT1F, DLST, LY75, GATM, SPRR1A, SCAMP1, LY6D,
CLDN8, ANGPT1, RASGRP1, HBB, HILPDA, BCL11A, MYO1C, DHRS2, GUCY2C, GTPBP8, TRPS1, SRPX2, ERAP2, BAX, CEMIP, PTPRZ1, PROM1, EXOC5, LAMP3, HOPX, PDZK1, ABLIM1, CLDN10, TPD52L1, FCER1A,
DIRAS3, KRT6A, CLCA4, SLC2A5, GLIPR1, ATP5PD, IMPA2, KCNJ15, RBMS1, PDE8B, NRN1, SMAGP, ACAT2, GAP43, CHPT1, TYRP1, CTSZ, PPBP, PLPPR4, KRT6B, SERPINB3, MMP9, RHOBTB3, BLTP2, RPRD1A,
TFPI, AQP1, PTPRN2, CHMP1B, SRPRB, SERPINB5, SLC35A5, ID3, AQP4, SLC16A1, EMP1, GCA, NDUFB5, HSPD1, MSMO1, PRKAR2A, EAPP, GYPC, RMND1, MT1G, ZNF652, ERLIN2, CXADR, SFRP1, SLC22A4,
CEP15, RAB11FIP1, AREG, SET, GLUL, PHLDA1, BCAT1, ABI2, NHERF1, B4GALT6, CD52, ABCD3, MREG, SLC35G2, CALCRL, ADM, SPRR2B, C1orf56, TPK1, AZIN1, KLF9, GPX7, ATG5, MSH2, SOSTDC1,
U2AF1, FHL1, FMO1, CD83, ERAP1, TERF2, OIP5, BTG3, KCNJ16, CARMIL1, EDN3, DLAT, KRT19, TUBGCP4, BAALC, MT1X, HIRA, FZD1, SLC12A1, NIP7, SCGB2A1, EIF4EBP1, MFHAS1, MAGI2, TM4SF1,
WDR43, MPO, NPHS2, PELI1, GAS1, CCDC6, CD200, ASH2L, ATF3, MAGEH1, PNO1, DSC2, MRPL40, PCLO, LAPTM5, MBD2, GPC3, SLC26A2, NR1D2, DCK, PEX12, PRRX1, ADGRL2, NUCKS1, ASXL2

Link: https://ncbi.nlm.nih.gov/gene/2119
